AD-30-OK99_0.1uM
Homo sapiens, Harmonizome dataset NIBR DRUG-seq U2OS MoA Box Gene Expression Profiles

Dose=0.1uM, 3-Isobutyl-8-(6-methoxy-isoquinolin-4-ylmethyl)-1-methyl-3,7-dihydro-purine-2,6-dione, Phosphodiesterase V (PDE5A) Inhibitors targeting PDE5A (Novartis, 9821924)

Link: https://pubchem.ncbi.nlm.nih.gov/compound/9821924
Set type: drug perturbation
Association: gene-drug perturbation associations by differential expression of gene following drug perturbation
Measurement: gene expression by RNA-seq

Increased expression (4):
- NAXE (NAD(P)HX epimerase)
- RPL35 (ribosomal protein L35)
- TIMM50 (translocase of inner mitochondrial membrane 50)
- LSM7 (LSM7 homolog, U6 small nuclear RNA and mRNA degradation associated)

Decreased expression (3):
- C2orf42 (chromosome 2 open reading frame 42)
- SLC52A2 (solute carrier family 52 member 2)
- TMEM94 (transmembrane protein 94)
